Set: PAICS
Organism: Homo sapiens
Source: Harmonizome dataset LINCS L1000 CMAP CRISPR Knockout Consensus Signatures
Set type: gene perturbation
Association: gene-gene associations by differential expression of gene A following perturbation of gene B
Measurement: gene expression by L1000 assay
phosphoribosylaminoimidazole carboxylase, phosphoribosylaminoimidazole succinocarboxamide synthetase. This gene encodes a bifunctional enzyme containing phosphoribosylaminoimidazole carboxylase activity in its N-terminal region and phosphoribosylaminoimidazole succinocarboxamide synthetase in its C-terminal region. It catalyzes steps 6 and 7 of purine biosynthesis. The gene is closely linked and divergently transcribed with a locus that encodes an enzyme in the same pathway, and transcription of the two genes is coordinately regulated. The human genome contains several pseudogenes of this gene. Multiple transcript variants encoding different isoforms have been found for this gene. [provided by RefSeq, Jul 2008] (NCBI Entrez Gene Database, 10606)
Link: https://ncbi.nlm.nih.gov/gene/10606

Increased expression (250):
LTF, KRT5, RPS4Y1, IGFBP2, RARRES1, GABRP, S100A8, ANXA1, CD200, ZFP36L2, TACSTD2, MCOLN1, TSPYL5, LPAR6, CHRDL1, LGALS13, FMO2, MMP7, CYP1B1, S100A9, STEAP1, SERPINB9, ZNF264, PHYH, MUC16,
CSTA, SLC5A6, PRTN3, KRT15, CFI, C3, POLR2D, IFI27, GLUL, CD74, DKK1, DHRS3, GYPC, HLA-DQA1, MAL, A2M, MUC4, CRABP2, HMGA1, ADH1B, CHPT1, ZNF652, GAPDH, VTCN1, DERA,
MEIS2, MAGT1, CXCL13, GPC3, EMP1, ZNF331, TNFSF10, SMAGP, MSMB, ELOVL5, CCN2, COX7A1, KRT7, SLC16A1, NELL1, SERPINB8, AKR1C2, CAMK2N1, SLC47A1, APOD, FDX1, ELANE, GCA, PTN, FRZB,
KRT13, SRPX, CD2, NPY, ASRGL1, KLK2, EFEMP1, KRT14, CFD, UPK1B, TRMT2B, CFB, IL1RN, BPHL, ANPEP, PNMA8A, SLC6A14, ARPC3, FCER1A, ACTN1, C7, IGFBP6, KRT19, OPTN, TERF2,
SLC15A2, SKAP2, NIBAN1, CXCL14, COG7, AZIN1, ALDH1A3, CS, SEPHS1, CCN3, RARRES2, COL4A5, RNASET2, KLK3, TGFBR3, BHLHE41, COQ8A, IPO13, GPNMB, SPOCK1, MPZL2, TP63, AOX1, KDM5D, MMP12,
RGS10, MX1, RAB3B, GIMAP4, DHRS9, GATA3, SLC18A1, ALOX5, NRN1, TM7SF2, FOXC1, C14orf132, SORBS2, IL7R, RPL14, MYH10, ALDH3A1, RAG1, SDHD, ATP6V0E2, TBX3, F5, MYBPC1, LITAF, IL6ST,
NT5E, ARMCX1, UXS1, CCNB2, ENO2, FBLN5, HLA-DOB, FRMD4B, TUBA1A, ACSF2, LYZ, CDH3, HACD3, CTDSPL, IFT52, RNF41, ARHGAP15, LTBP2, CCR7, PRKAR2B, OGFOD1, ALPK3, CIAO3, TARBP1, NKX3-1,
TM7SF3, CD3D, PSMB9, KLHL27, TCN1, MME, BANK1, RIMBP2, SYNE3, PAK3, PWP1, ANG, MXRA5, DNAJB9, LMOD1, CXCL12, KLRB1, DAZAP2, TGFA, EIF3F, ADM, FBLN1, H1-10, ACSL3, ZW10,
SLC35E3, CTSZ, RAB38, RTP4, ADAM10, ALDH1A1, SPATS2, FYB1, ACP5, NIP7, ZNF266, HNMT, NME4, RDX, OAT, BTG1, CD48, TAF10, MYCL, CFAP20, RAPSN, RGCC, ICOS, HACD1, IGSF1,
PLPP1, THYN1, SLC6A8, DLST, LCN2, ABHD4, SERPINB1, VWA5A, SIX1, ECHDC2, BCL11A, PTHLH, STOM, HSPB6, IFIT1, CCNA1, TMC5, SPRR3, VLDLR, CAV1, C11orf58, MTARC2, SCGB1A1, THBS1, HLA-DRB1

Decreased expression (249):
PAICS, HOPX, MAP7, SPINK2, NEAT1, FGFR3, SSBP2, TFF3, MMP3, RHOBTB3, MGLL, AGR2, TNS3, COL9A3, GOLIM4, TSPAN5, TUBB6, MBNL2, AREG, ITGAV, SLC39A8, XIC, MMP1, CENPE, COL3A1,
TFF1, RBPMS, POLR2B, SCGB2A2, EXOC7, TCF4, MB, NID2, HK2, PTK2, FAM13A, PON2, CRP, PLS3, COL5A2, USO1, NBPF10, MPRIP, TCTA, PSD3, DSG1, GRIA2, PTPRD, NOTCH2NLA, GAS7,
PLXNB2, PPP3CA, SLC12A2, TSPAN12, CX3CR1, ANXA5, HSPB8, TMEM45A, PMP22, NOTCH2, PPAT, HMG20B, NBN, DACT1, PDE10A, RABAC1, CXCL9, GALNT7, UGT2B17, ADGRG2, COL5A1, ETS2, BASP1, SLC24A3, MTCL1,
C1QB, TPSAB1, COL6A2, LOXL2, FBXO21, PDZD2, C9, PFDN4, PCSK6, RHOB, IFI30, KRT1, CXCL2, RAB13, ANKRD10, LAMB1, RGS13, EDNRA, PDGFC, SEL1L3, PRKCZ, FIP1L1, GAREM1, DMTF1, SRP72,
LGALS1, MIR22HG, FUT8, LGALS4, BAMBI, LPIN2, TFRC, TENT5A, SLC7A5, CHN2, TENM3, DACH1, DSE, UBA1, LMO2, SLC2A1, IGHMBP2, TFPI2, STC1, CACNA1A, HMGCS2, MAEA, SUPV3L1, PFKM, NOAZFP,
PLCB4, UTP3, SNRNP70, RUFY3, PLXNC1, SDC4, PLA2G2A, PDK3, CD55, SPAG9, C1QA, PAEP, CTH, SCRG1, CPE, DST, ZNF638, FILIP1L, ATP9A, H2BC12, AKAP8L, PCNA, CEP135, IRAK1, DNAJC12,
PRSS3, TGFBI, RNPS1, OFD1, PCDH17, EMID1, ARHGEF40, SLCO4A1, CCNL2, ITPRID2, LORICRIN, SLC38A1, WT1, TMEM165, CST4, CLCN3, ELOB, NDP, FRYL, TDO2, XPO6, USP46, PHB1, CLIP3, MCUR1,
GSTP1, ADSL, CDH11, PPA2, ZCCHC24, PCGF3, KRT20, MFHAS1, GZMA, PTTG1IP, MAGEA3, CTNND2, PWP2, CCDC88A, CCND2, UBR4, ETNPPL, MARCKSL1, DHX15, SLC1A3, CCNG2, PRDX4, NAA15, PFKFB3, YTHDF1,
CLTB, SYNE1, CST1, ASNS, HSPA9, HAL, FIS1, ANO1, CTSK, PFKL, FCGBP, ENO1, PLEKHM1, CHD4, COL6A3, CTBP2, FKBP11, GGA1, PTPN2, PPFIA1, UBE2D3, DOCK9, SAP30, FOXF1, TMEM158,
ATP5ME, SPINK4, ENPEP, CGA, RCHY1, NAXD, MFAP3L, TIMM13, CREG1, PRODH, WNT5A, MXD4, EIF5A, KAT6B, QSOX1, IL32, STX16, ATP10D, HSPA6, IKBKE, ANOS1, IDS, POF1B, SPATA20
